Cytokine: IL1B
Organism: Homo sapiens
Source: CytoSig, expression response to cytokine treatment

Most responsive genes, best first:
Up: TNFAIP3, PTGS2, NFKBIA, TNFAIP2, IER3, TNIP1, NFKB2, SLC39A14, G0S2, NFKB1, IRF1, RIPK2, WTAP, DRAM1, GBP2, CEBPD, SLC11A2, MAFF, NAMPT, IFNGR2, SDC4, SAT1, MT2A, TNFAIP8, SLC25A37, BID, CD82, IFIT3, PANX1, CSF1, RCAN1, NAB1, DUSP5, SERPINB8, BTG3, JUNB, DDX58, LRIG1, MT1X, HBEGF, TNC, DNAJB9, SUSD6, PSMB10, UGCG, PIM2, ENC1, STAT5A, HIVEP2, NOCT, FOSL1, DENND5A, PFKFB3, TAPBP, IFNGR1, BIRC2, TAP2, LYN, DAXX, FTH1, AKR1B1, B4GALT5, XBP1, PPP1R15A, TICAM1, TNFRSF10B, EHD1, DDIT4, SLC25A28, ETS1, PARP12, SOCS3, BAZ1A, B4GALT1, ATP2B1, PLA2G4C, NMI, IFNAR2, PIM1, PSMB8, NFKBIB, DNAJA1, REL, CD44, YRDC, USP12, HLA-F, MCL1, PPP3CC, RNF19B, COQ10B, PLSCR1, TRIP10, SLC39A8, INSIG1, IRF7, OSGIN2, SLC2A1, IFIT5, CASP7, SLC12A7, PHLDA1, SPHK1, PPIF, TMEM165, ZEB2, PNRC1, CSRNP2, IRF2, PTPN12, PML, CDK6, VEGFA, ENTPD7, IFIT2, GPR68, MAP3K5, RHOG, KDM7A, JUN, IFNAR1, VPS37C, OGFRL1, SQSTM1, TANK, TAF13, ACO1, NXT2, TGIF1, MTHFD2L, SNAPC1, RELA, FJX1, PHLDA2, CD58, RAP2C, DUSP1, ADAR, TNFAIP1, HDGF, NRIP1, PSEN1, CHIC2, HIVEP1, PDCD5, DSE, MAPK6, ADAM17, CASP3, BTN3A1, PGM3, LPXN, GABPB1, CD47, CLDND1, OGFR, IL6ST, DCP1A, CDC42SE1, POLR3D, DDX21, NPAS2, TAB2, PELI1, MPZL1, PLPP3, EDN1, C3orf52, A4GALT, BTN2A2, STX4, BPGM, MAFG, ZNF217, PTGER4, BACH1, C6orf62, KLF10, FAM110B, GEM, PNRC2, TMED5, RFX5, AKIRIN1, ZNF267, STX12, TP53BP2, CLIC4, SPATA5L1, EGLN1, EFHD2, PLAGL2, AHR, RBMS1, LHFPL2, SH2B3, UGP2, JMJD6, GRPEL1, LAP3, DUSP10, TNIP2, EIF1B, MORC3, PSMA3, TBK1, SRPK1, SENP5, NUP58, ABCA1, IER5, ERAP2, SERPINE2, FSTL3, LYRM4, SMURF1, CASP4, NECAP2, GTF2B, PRMT1, UXS1, ARNTL2, LITAF, PIGA, SLC7A11, TAPBPL, AEN, NR4A2, CANT1, BCOR, KBTBD2, PITPNB, EIF1
Down: TXNIP, TRAM2, AHNAK2, CITED2, ABHD10, TRIB2, IDH1, TBC1D2, JADE1, ALDH3A2, GSTA4, ZNF395, EHHADH, NAP1L3, PCYOX1, TRIM2, PRPS1, FHL1, LAMB1, GPD1L, GPSM2, DDB2, CTDSPL, NMT2, SSBP2, NDRG3, TSPAN5, ALDH7A1, CDKN2C, PTPN13, HIBCH, ABHD4, ASB13, SAC3D1, CYBRD1, GCNT1, ZCCHC24, ARL6IP5, GAMT, HADH, CEP57, LDLRAP1, THYN1, EXD2, ZFP36L2, HCFC1R1, FLOT1, NIPSNAP1, ANP32A, DPH5, UBL4A, SSX2IP, ZHX3, TBC1D4, ANKMY2, PSRC1, CASP6, HMGB2, MYH10, MAPKAPK5-AS1, ARL4A, AMZ2, LMNA, FSCN1, MGST2, PREPL, UBE4B, PBX3, EHD3, MEGF9, TMEM14A, LRRC20, MCM6, CACNB3, FNBP1L, PRSS23, C2CD5, F2R, IFFO1, ADH5, PCMTD2, FBXL2, DHCR24, TMEM135, PFN2, RAD51C, HSDL2, APPL2, PAK1, PARP16, SDHAF3, KDELR3, LRP5, TOB1, ORAI3, RXRA, CAMK2G, TCF7L2, NUCKS1, OSGEPL1, TTLL1, TBC1D13, CCDC6, ESYT1, ASF1A, ADCY9, ASB8, TUFT1, IQSEC1, STX10, COMMD8, PAFAH1B3, SPATA7, MIPEP, SLC35A1, FAM13A, MED20, CCDC51, KAT2B, SRBD1, UAP1L1, GSE1, FYCO1, ITGAE, LPCAT4, SCP2, BCKDHB, FOXRED2, CDKN1C, TCEAL1, AKR7A2, PSIP1, TEX2, TTC37, PECR, PAAF1, TMEM187, ZMYM3, SENP7, LANCL1, AP3M2, ZKSCAN3, PPCS, SLC25A1, CTPS2, TKT, ECI2, SLC29A1, MKNK2, CRYZ, CDK5, ZNF362, FLNB, COQ3, PMVK, IMPDH2, RPRD2, IFT74, RUFY3, RAB40B, XPA, LETMD1, SMAD9, PMM1, ZFYVE21, FAM8A1, LMO7, SNX2, DCXR, TRIAP1, SORT1, SMYD3, FOXN3, TPX2, PUS7L, MXRA8, KIAA0355, NUP133, CETN3, SLC1A5, TBC1D19, RETSAT, RPA1, MYL6B, DCAKD, ECH1, ATP6V0E2, SERGEF, ANXA4, ABCD3, CNPPD1, CDKN3, TSPYL4, PHYH, FAM50B, MAP3K12, PLCD1, SPATA20, SOX12, SMARCD3, SMC3, NISCH, SLC2A4RG, CRIP2, LTA4H, GNB5, SSH3, EPHX1, PXMP4, CDKN1B, ECHDC2, VAT1, BPTF, ROGDI, FGD1, KAT6B, PFKM, BOLA1, SETMAR, TOR3A, ITGA3, DNASE2, MBNL1, CPNE3, KANK2, NMRK1, TK2, ATP7A, PLP2, POLG2, GALK1, LIAS, TCFL5, OXA1L, MYLIP, PCYOX1L, ARHGEF17, TBC1D8, XPC, SPIN1, CRTAP, BBS10, KNTC1, THAP11, MANSC1, DDAH2, NPR2, RMI1, PSAT1, BARD1, NECAB3, ANGPTL2, FAN1, CYFIP2, SKP2, NLRX1, PRKACB, KIAA0586, AGBL5, PAN2, EZR, PNPO, CABIN1, GLT8D1, SCRN1, DLGAP5, OXCT1